Organism: Homo sapiens
Source: Enrichr library LINCS L1000 Chem Pert
Set type: genes differentially expressed after treatment with a drug or compound
Resource: https://clue.io/

Up-regulated or higher (60):
LDLRAP1, PPWD1, LOC100508797, MAP3K7, PARD3, PLPP3, DICER1, AMIGO2, TRPM3, RTN3, PSG1, HAVCR1, KBTBD11, ERGIC3, RELB, GNA15, TAPBPL, ALG8, PRPF18, ITGA2B, ABI2, NR0B1, CYCS, ADRA1A, ADA,
ITGA7, CIB2, ESR1, ZNF83, MARS1, NRIP3, CYP2E1, PATJ, ATN1, BRD3OS, TOX4, FTSJ1, ADAMTS8, THG1L, PTPRC, ZNF821, CLN5, POLD4, CMAS, CYLD, KCNK15, IDUA, TADA3, DTNA, ID4,
TRAM2, PSG3, IL16, ITCH, HIC2, DOCK2, ZNF10, OR7A5, MDN1, PGGT1B

Down-regulated or lower (34):
ADCK2 AP3D1 ARHGAP25 ARID1A ASS1 ATP5PO CACNB1 CEACAM1 CIB2 CLDN7 COL8A1 CPS1-IT1 DDR1 DHRS2 DOCK6 DR1 DSCR4 EDA2R EIF3M EPB41L2 ETV1 GATA3 GSTZ1 HCG4B HHEX
IGFBP1 IGFBP2 IKBKE PUM2 REX1BD SMAD3 SPAG7 TJP1 WDR26

Set: CPC009 HEPG2 6H-mafenide hydrochloride-10.0
